Gene set: AZ-628
Species: Homo sapiens
Database: Enrichr library LINCS L1000 Chem Pert Consensus Sigs
Set type: genes differentially expressed after treatment with a drug or compound
Resource: https://maayanlab.cloud/sigcom-lincs/#/Download

Up-regulated or higher (248):
TRIM22, TP53, TRIM29, SLPI, ASRGL1, NIPSNAP2, DDIT4, TMEM14A, ZNF652, MSRB2, AKR1C3, KCNJ16, FILIP1L, HERC6, RHOB, FSTL1, IL32, C1RL, RPS4Y1, PGAP3, GLIPR1, C3, LMCD1, PCP4, ACTG2,
ALDH2, PDZK1IP1, GADD45B, SLC15A2, ABAT, LY75, OSR2, CSRP1, TDRD7, S100A10, FOSL2, TAGLN, RMND1, KRCC1, KRT17, IFT57, ACTC1, ALAD, CLU, DIXDC1, GATM, ARMCX2, PCK2, MT1F, MT1E,
STK38L, ANXA9, PLAC8, FLNA, FGFR3, PPM1H, RCAN1, MAP2K6, SAMHD1, PPIC, PDCD4, LIMK2, HSPB8, CAT, IGFBP5, KRT7, COL5A1, BLVRB, HLA-B, ACOT9, KRT15, HLA-F, DAAM1, DYRK4, OXTR,
AHNAK2, NREP, EFNA1, KCNMB1, TNNC1, CDH2, NUPR1, ALDH6A1, ABLIM1, DMD, TPGS2, IFIT1, ID3, WDR41, PLN, TPM2, GABRP, KIF20A, CSTA, ANO10, FAM107A, CSRP2, HACD1, CXCL12, SELL,
FEZ1, PLCE1, LGALS3, FBLN5, CIRBP, DES, HSPB1, HMGN3, TACSTD2, PYCARD, RBKS, CNN1, MAL, TMT1A, ATF3, WFDC1, TAGLN2, BDH2, GBP1, PSMB8, BST2, NPR3, SOX4, MBNL2, ERBB2,
MGST3, SPARC, PKIG, ALDH1A1, OPTN, TPM1, PODXL, DERA, PLPP1, SYNC, CYP4B1, DDAH2, PSMB9, HCFC1R1, CFB, RBP1, TP53I3, DDX3Y, PBX1, HAUS4, EIF1AY, AK4, PRUNE2, BBOX1, GRAMD2B,
ABHD4, IKBKE, PALLD, IFI27, MGP, FOLR1, LMOD1, TPD52L1, NDRG2, DUSP3, ADA2, ANXA4, CEP70, CNN3, MX1, RARRES1, DMAC2L, TRIM16, FHL1, AGT, ARMCX3, ANXA6, CRYAB, KRT5, TNFSF10,
C1S, PBLD, NFKBIA, JUN, PADI2, MYL9, SULT1A1, CES1, IFI44L, BABAM2, NHERF1, WASHC3, CRIP1, SORBS1, ASS1, PDLIM2, AOPEP, NEBL, MID1, DSTN, ACTA2, PDLIM1, MVP, TSC22D3, LBH,
IDH2, MATN2, MT1X, BLNK, SYBU, ALDH3B1, LTF, KDM5D, TUBA1A, SPAG16, MMP7, PIK3C2B, SH3BGRL, ERAP2, CYP1A1, HSD17B4, SORBS2, TSPYL4, NEDD9, PHGDH, MYLK, ILK, OSBPL9, CKB, TCEAL2,
CADM1, DKK3, GSTA1, PPP2R2B, WFDC2, PHYH, GPRC5B, SERPINA3, PPP1R3C, UCHL1, GSTP1, ISG15, ATP2B4, LOX, SLC2A5, EFEMP1, DNAJB2, SCRG1, PROM1, MAGED2, AHNAK, ACKR3, VTCN1

Down-regulated or lower (248):
RHOF, ETV4, CCDC86, MMP1, MAFF, CEMIP, ALOX15B, AZGP1, TFPI2, CLC, IL13RA2, DDX10, GAL, F5, TRIB1, CXCL1, HMGA1, TWIST1, DOCK9, EGR2, SERPIND1, BRIX1, CTSK, TNFAIP6, CDCP1,
ENC1, GULP1, STX1A, PWP2, GOLM1, SCML1, KCNJ2, CA2, NR4A1, RGL1, DUSP4, GEM, HES1, PTGS2, GZMA, NOC2L, DCBLD2, SPP1, ANXA10, MMP12, GTPBP4, SLCO4A1, ADGRE2, TFF1, LYZ,
HSPH1, FAP, NRP1, DUSP6, CHI3L1, PPARG, BCAP31, NETO2, CHORDC1, DKC1, STIP1, PLIN2, GNG11, MGLL, LRP8, TFB2M, B4GALT3, PLAUR, SLC38A1, TEX10, AADAC, PTPRE, DUSP2, AIM2, NOP14,
MMP9, NBL1, HSPA8, TOMM40, LIF, ZNF217, TMEM97, ODC1, ASPH, SH2B3, BCL2A1, MYC, PNP, NAV3, TGFB1, TRIB2, POLR3K, HBEGF, HSPA1A, TFPI, ETV1, JMJD6, CD320, SLC35F2, IL24,
TMEM158, ACSL4, NDUFAF4, TMEM33, NPTX2, DKK1, PITPNC1, YRDC, CCL20, G0S2, COL6A1, KLK6, CCND1, NR4A2, SLC20A1, HMGA2, MUC5B, SPRED2, HPGD, CST1, SLC16A6, MRPS2, TSPAN5, ZNF331, NELL2,
DUSP5, CTSL, RGS16, ACSL3, MAP3K5, HK2, MCL1, ITGB5, HOXD1, SOWAHC, CCL4, COL6A3, STEAP1, HSPA6, PHLDA2, S100P, IL1B, SPRY2, SLC35G2, DDX21, LGALS8, CHST2, HSD11B1, IRS1, RGS17,
IL1R2, TM4SF1, RGS2, EFHD2, IER3, GABRE, COL6A2, ANGPTL4, NTS, ADGRF5, WDR3, PLXNA1, SEMA3A, EREG, TFRC, PCSK1, FCGR3B, EGR3, PLAT, ADORA2B, DNAJA3, BRD4, IER2, RAPGEF5, GSPT1,
BYSL, TIMP1, GCNT3, DNAJA1, ETV5, TMEM70, CHERP, FHOD1, PTPN12, PRPF3, PHLDA1, CD55, GPRC5A, TNFRSF21, NAMPT, TGFA, INPP1, RRM2, TBC1D8, IL33R, DBF4, NOP16, DOCK4, TFF3, AREG,
EPHA2, FASN, PAEP, FAM3C, ALDH1A3, EIF1AX, NUP58, HSPE1, HSD17B2, STC1, TOP1, EGR1, UPP1, IGF2BP3, CXCL8, PPIF, SRM, SPRY4, MLPH, FOSL1, EMP1, NT5E, IRS2, MMD, INHBA,
NOP2, GRPEL1, SPRY1, STK17A, MMP3, LPAR1, ABCC4, EEF1E1, FCGR2A, NPC1, S100A12, IL6, CD40, GDF15, AGO2, CAPN15, EIF5A, SRPK1, TFAP2C, TWNK, ITPR3, QPCT, NPAS2
